Organism: Homo sapiens
Source: Enrichr library LINCS L1000 Chem Pert
Set type: genes differentially expressed after treatment with a drug or compound
Resource: https://clue.io/

Up-regulated or higher (22):
SLC29A1, CAPRIN1, PYGL, RAD50, RREB1, MARS1, PRX, IL6ST, NPEPL1, RPL18, PLSCR2, KCNK5, NR4A3, SRPK3, PPP1R14B, SOX11, ALDH3A2, FBXO7, NQO2, RPA1, INF2, ADCY2

Down-regulated or lower (15):
DCTN3, FAM149B1, SEC22B, NOS3, ABCC6, CFAP68, NTRK2, AP3S2, COL19A1, HCN2, PWP1, CUL4B, AMDHD2, NPRL2, RAB31

Set: CPC012 HT29 6H-BRD-K63511615-10.0
